# KDM6A

Organism: Homo sapiens
Source: Harmonizome dataset LINCS L1000 CMAP CRISPR Knockout Consensus Signatures
Set type: gene perturbation
Association: gene-gene associations by differential expression of gene A following perturbation of gene B
Measurement: gene expression by L1000 assay

lysine (K)-specific demethylase 6A. This gene is located on the X chromosome and is the corresponding locus to a Y-linked gene which encodes a tetratricopeptide repeat (TPR) protein. The encoded protein of this gene contains a JmjC-domain and catalyzes the demethylation of tri/dimethylated histone H3. Multiple alternatively spliced transcript variants have been found for this gene. [provided by RefSeq, Apr 2014] (NCBI Entrez Gene Database, 7403)

Increased expression (250):
SERPINB2 DEFB1 MAL TIMM22 SNAP25 AKAP8 SSBP2 IFI27 EVI2A CHAC1 HSPA1A DNAJC12 TPM4 BEX1 S100A9 SNHG32 LGALS13 IFI44L SERPINA3 TCL1A SCGB2A1 CA2 MID1IP1 COCH CXCL8
TNNT1 ASNS CFB MARCKS ISG15 LILRA2 RTN2 APOBEC3A SCGB1D2 ATF3 PCLAF MICB IFI44 PPP1R15A HSPD1 NSA2 FKBP11 HAL IFIT1 PEG10 TMPRSS4 NREP BCHE VNN1 HSPE1
SCGB2A2 GNG5 CLEC11A SELL CCR7 COL4A5 FOXO1 LYRM4 RGS10 RASGRP1 ANXA3 MNDA MS4A3 IGF2BP3 CTH LSM5 IL6ST INHBE CRABP2 ASS1 CD86 PMAIP1 BST2 CREM CHD7
CTSG HOXB6 PAX5 TENT5A FYB1 MMP11 TCN1 TNFSF4 HACD3 SAMSN1 LCP1 CXCR4 GMFG RAP1B BCAT1 RPL26 MRPS16 LAPTM4B PPP1R16B IFITM3 GPSM3 RRS1 IL32 CNTN1 PSAT1
PITX1 ALOX5AP ROBO1 RPS14P3 CCNG1 CSTA BASP1 HSPA6 GAB2 MDK S100A12 MEIS2 MUC5AC MX1 DCK WT1 IFITM1 CREB3L1 STATH SERPINB9 RGS20 SLC7A11 HSPA2 MEN1 ADPRM
TFF1 NDUFS4 CCL20 MED6 PRKAR2B CYTIP IRAK3 CA12 LCN2 KLF6 ATP5F1C RSL1D1 CEBPG GCH1 ATF4 STMN2 UCP2 CPE TCEAL9 VAMP5 SKA1 STK10 NPM1 ATAD2 CD27
RPL36 MRPL18 EEF1D HOXB7 CCNB1IP1 ALOX5 TAC1 S100P MYT1L RND1 VNN2 ZFPM2 S100A14 COX4I1 WASHC4 ITK RNF138 GDI2 HSPB1 CHCHD2 FBXO11 LMO2 KCTD12 LGI1 MAP3K7CL
DDIT3 GNAS NOLC1 CEACAM8 FABP5 CLEC2D PTK2 HIGD2A MMP10 STIMATE MB ATP5F1E ORC1 COX6C PTGES UBE2NL SLC17A6 RABGGTB ST3GAL6 NAV3 C3orf52 CCDC6 GPR37 EIF1 EGFL6
DDX11 GNS MIS18BP1 CGGBP1 SYNGR3 PEG3 OLFML3 NEFM BTG3 ASPN PSMC3IP PPBP APOBEC3B MYL12A SRGN RAB8B NAT1 TUBB6 MAGEA3 UQCRH GOLM1 SYT1 SNAP23 FCN1 GYPC
KRT13 IRF7 C5AR1 EMX2 EIF2S2 SMAD4 PSAP SLPI AURKB CCDC59 ARID4A CXCL1 XAF1 ZNF239 FLT3 RNASE2 KIF2A SLC2A5 SEZ6L2 DAXX SIX2 ATP5MC2 MKI67 LTF TLR7

Decreased expression (249):
RRAGA, MAP7, SERPINE2, KANK1, MYH11, CD9, BHLHE41, PLPP3, NOTCH1, HOPX, SLC6A8, NOTCH2, ELN, AQP1, FGFR3, KCNN4, TNC, TPSAB1, CRYBG1, MMP1, IGFBP6, MMP7, CCDC92, QPCT, MAP3K5,
SPINT2, BMP4, BGN, NDNF, MET, ST3GAL5, ACADVL, TNS3, IMPA2, NEAT1, MAMLD1, TIMP3, TRIM2, APLP2, CTSK, FN1, SCD5, XYLT1, SPRY2, GATA2, PTCH1, TRIB2, ID4, MYLK, LTBP2,
KAZN, EFNB2, PYGB, SPRED2, SEMA3C, PTGS2, PLIN2, PERP, AMACR, TSC22D1, NTRK2, RNF128, AGR2, HMGB3, IGFBP5, PFKL, CDC42EP3, SH3BGRL3, IL13RA2, ITGB4, GPX3, FRZB, COL6A3, TENT5C, NELL1,
ACSL5, GRAMD4, APMAP, COPS7A, TNS1, SIRT3, SPOCK1, EPS8, PLXNA1, ID1, NACC2, MGP, SFRP1, ADGRG1, SLC26A2, STEAP3, SFTPB, SDC1, ADGRF5, BCAP31, PLXND1, ZSCAN18, REXO2, DSP, PLXNB2,
DAPK1, TNK2, IL1R1, NFATC3, RPS6KA2, OBSL1, C2CD2, ABCC3, TCTA, MAF, CHRDL1, FBP1, TGFBI, MFHAS1, LGR5, LMO3, NOTCH2NLA, SFTPA2, STX1A, AMIGO2, PCYOX1, SLCO4A1, PHLDA2, MPZL2, SDC4,
LAMA5, ADIRF, CPA3, NPAS2, MDFIC, DENND4C, C11orf71, UBE4A, COL1A2, PPARG, DYNLL1, ITPR3, PRKCZ, ZBTB18, TMEM63A, MALL, MAOA, DHCR24, ENPP1, FASN, KANK2, MRTFB, ABCA2, CD320, LMNA,
ERBB2, DOCK9, AQP3, ACTN4, TUBB4B, SEL1L3, ZNF264, CHI3L1, GAS6, TSPAN4, CHMP6, SLC37A4, GREM1, ITGA3, SLC7A5, FGF13, TSPAN5, CLIC3, RPS4Y1, GLOD4, OSBPL10, SCRG1, CRIP2, WDR13, CAAP1,
KRT20, TMEM158, LRP4, PLCB3, TBC1D16, WWTR1, XPO7, GPX2, ZMIZ1, RUFY3, FBLN1, CDS1, SLC30A1, MOXD1, PAPSS1, SFTPC, TRIM29, CDC25B, PPL, CSGALNACT1, SLC20A1, GPNMB, TFPI, CHST2, SNX1,
ST6GALNAC2, TTC19, AREG, CTSZ, ADAT1, MYO5C, AKR1C1, CAPRIN2, EXOC7, PCDH9, SCD, LSS, MN1, PLEC, PIP5K1C, SLC46A3, MPRIP, DPM3, DNMT1, IRAK1, JPT2, ERG, ACO1, APOD, RHOBTB2,
DESI1, GALNT10, TRRAP, HMGCS2, HPCAL1, MANSC1, PHACTR2, EFHD2, SLC14A1, PNPLA6, ENTREP1, PIK3C2B, CDH1, ERMP1, USP7, CELSR1, EIF3B, RIPK4, WDTC1, DGKZ, JADE2, SKAP2, WNT5A, ITGB5

Link: https://ncbi.nlm.nih.gov/gene/7403
